Organism: Homo sapiens
Source: Harmonizome dataset NIBR DRUG-seq U2OS MoA Box Gene Expression Profiles
Set type: drug perturbation
Association: gene-drug perturbation associations by differential expression of gene following drug perturbation
Measurement: gene expression by RNA-seq

Increased expression (4):
- MYL6 (myosin light chain 6)
- CCT3 (chaperonin containing TCP1 subunit 3)
- CD151 (CD151 molecule (Raph blood group))
- ADAMTS19 (ADAM metallopeptidase with thrombospondin type 1 motif 19)

Gene list: AD-39-JN68_0.01uM
Dose=0.01uM, PI3K. A inhibitor 4, PI3 kinase p85 regulatory subunit gamma inhibitor targeting PIK3CG (Novartis, 118470069)
Link: https://pubchem.ncbi.nlm.nih.gov/compound/118470069
